Organism: Homo sapiens
Source: Harmonizome dataset Tahoe Therapeutics Tahoe 100M Perturbation Atlas
Set type: drug perturbation
Association: gene-drug perturbation associations by differential expression of gene following drug perturbation
Measurement: gene expression by RNA-seq

Increased expression (100):
- IGF2 (insulin like growth factor 2)
- AKAP12 (A-kinase anchoring protein 12)
- TOP2A (DNA topoisomerase II alpha)
- LSAMP (limbic system associated membrane protein)
- CDH10 (cadherin 10)
- GBE1 (1,4-alpha-glucan branching enzyme 1)
- FNBP1 (formin binding protein 1)
- SLC6A6 (solute carrier family 6 member 6)
- TRIO (trio Rho guanine nucleotide exchange factor)
- CENPF (centromere protein F)
- NFAT5 (nuclear factor of activated T cells 5)
- SMYD3 (SET and MYND domain containing 3)
- PABPC1 (poly(A) binding protein cytoplasmic 1)
- NDRG1 (N-myc downstream regulated 1)
- BPTF (bromodomain PHD finger transcription factor)
- ASPM (assembly factor for spindle microtubules)
- VEGFA (vascular endothelial growth factor A)
- ASCC3 (activating signal cointegrator 1 complex subunit 3)
- TANC2 (tetratricopeptide repeat, ankyrin repeat and coiled-coil containing 2)
- ZMIZ1 (zinc finger MIZ-type containing 1)
- MTDH (metadherin)
- ANTXR1 (ANTXR cell adhesion molecule 1)
- HSP90AA1 (heat shock protein 90 alpha family class A member 1)
- RPS3 (ribosomal protein S3)
- KIRREL1 (kirre like nephrin family adhesion molecule 1)
- TRIB2 (tribbles pseudokinase 2)
- IGFBP3 (insulin like growth factor binding protein 3)
- RUNX1 (RUNX family transcription factor 1)
- RPS8 (ribosomal protein S8)
- ATXN1 (ataxin 1)
- RPL37A (ribosomal protein L37a)
- USP34 (ubiquitin specific peptidase 34)
- MYCN (MYCN proto-oncogene, bHLH transcription factor)
- RNF213 (ring finger protein 213)
- LRRFIP1 (LRR binding FLII interacting protein 1)
- ADGRB3 (adhesion G protein-coupled receptor B3)
- B2M (beta-2-microglobulin)
- BNIP3 (BCL2 interacting protein 3)
- MBTD1 (mbt domain containing 1)
- LRBA (LPS responsive beige-like anchor protein)
- EXT1 (exostosin glycosyltransferase 1)
- AGAP1 (ArfGAP with GTPase domain, ankyrin repeat and PH domain 1)
- NUCKS1 (nuclear casein kinase and cyclin dependent kinase substrate 1)
- NPAS2 (neuronal PAS domain protein 2)
- P4HA1 (prolyl 4-hydroxylase subunit alpha 1)
- PARD3 (par-3 family cell polarity regulator)
- DST (dystonin)
- RPS27A (ribosomal protein S27a)
- TNFRSF10B (TNF receptor superfamily member 10b)
- POFUT4 (protein O-fucosyltransferase 4)
- PACS1 (phosphofurin acidic cluster sorting protein 1)
- SBF2 (SET binding factor 2)
- SRRM2 (serine/arginine repetitive matrix 2)
- SMCHD1 (structural maintenance of chromosomes flexible hinge domain containing 1)
- YTHDC1 (YTH N6-methyladenosine RNA binding protein C1)
- RAB1A (RAB1A, member RAS oncogene family)
- NFIB (nuclear factor I B)
- EEF1A1 (eukaryotic translation elongation factor 1 alpha 1)
- IGF1R (insulin like growth factor 1 receptor)
- RSF1 (remodeling and spacing factor 1)
- SRP72 (signal recognition particle 72)
- NKTR (natural killer cell triggering receptor)
- PTGS2 (prostaglandin-endoperoxide synthase 2)
- IGF2BP2 (insulin like growth factor 2 mRNA binding protein 2)
- TENM4 (teneurin transmembrane protein 4)
- FTH1 (ferritin heavy chain 1)
- CEP112 (centrosomal protein 112)
- LPP (LIM domain containing preferred translocation partner in lipoma)
- EIF2AK2 (eukaryotic translation initiation factor 2 alpha kinase 2)
- N4BP2L2 (NEDD4 binding protein 2 like 2)
- ANGPTL4 (angiopoietin like 4)
- DNAH14 (dynein axonemal heavy chain 14)
- MKI67 (marker of proliferation Ki-67)
- PTPN12 (protein tyrosine phosphatase non-receptor type 12)
- RBFOX2 (RNA binding fox-1 homolog 2)
- LCORL (ligand dependent nuclear receptor corepressor like)
- TRIM25 (tripartite motif containing 25)
- NFKB1 (nuclear factor kappa B subunit 1)
- CTNNB1 (catenin beta 1)
- PCBP3 (poly(rC) binding protein 3)
- EZR (ezrin)
- SMAD9 (SMAD family member 9)
- GLI2 (GLI family zinc finger 2)
- MEF2A (myocyte enhancer factor 2A)
- XRN1 (5'-3' exoribonuclease 1)
- DNMBP (dynamin binding protein)
- CCDC47 (coiled-coil domain containing 47)
- HNRNPA2B1 (heterogeneous nuclear ribonucleoprotein A2/B1)
- LAMA4 (laminin subunit alpha 4)
- CXCL8 (C-X-C motif chemokine ligand 8)
- FAM13A (family with sequence similarity 13 member A)
- SET (SET nuclear proto-oncogene)
- AHNAK (AHNAK nucleoprotein)
- CADM1 (cell adhesion molecule 1)
- KANSL1 (KAT8 regulatory NSL complex subunit 1)
- JUN (Jun proto-oncogene, AP-1 transcription factor subunit)
- XRN2 (5'-3' exoribonuclease 2)
- ADAM10 (ADAM metallopeptidase domain 10)
- FER (FER tyrosine kinase)
- BDP1 (BDP1 general transcription factor IIIB subunit)

Decreased expression (100):
DDX1, VCL, NRG1, LGR5, HSPA5, PRKCA, ITPRID2, ZMYM2, VMP1, CPED1, NREP, SIK2, TMSB10, PDE3A, NPEPPS, RPLP1, RPLP0, LINGO2, TENT5A, SLC8A1, MAP1B, STARD4, SCD, RPL23, SCG2,
HIF1A, BICD1, FAM107B, CADM2, NBEA, RCOR3, SPARC, PTEN, COL4A5, BCAS3, PIK3C3, B3GALT1, GULP1, NFE2L2, PLCB1, TANC1, FTL, THBS1, SDC2, AP3B1, TIMP2, STXBP4, SIK3, KLHL13, ZC3H11A,
MDM2, RPS24, UNK, MARK3, COL3A1, PLAT, ACBD3, ARHGAP24, RPS19, RGS5, PIK3C2A, STK38L, MMAB, RPS4Y1, WDR36, TRAM1, FBXL20, PCDH9, ITGAV, CDH2, GREM2, RPS5, SLIT2, NEMF, DISP1,
ABLIM1, DSTN, NRP1, TNFRSF19, ADAMTS1, COL4A6, BSG, PTPRK, ZBTB20, TM9SF3, ANKS1B, SSBP2, CTBP2, IARS1, KDM4C, COL6A1, BMERB1, NCAM2, ADAMTS5, TPM4, HMGA1, ANK3, MKLN1, ANKHD1, ZSWIM6

Set: Furosemide_CHP-212
Furosemide perturbation in CHP-212 cell line (Tahoe Therapeutics)
